Organism: Homo sapiens
Source: Harmonizome dataset Tahoe Therapeutics Tahoe 100M Perturbation Atlas
Set type: drug perturbation
Association: gene-drug perturbation associations by differential expression of gene following drug perturbation
Measurement: gene expression by RNA-seq

Increased expression (100):
- HSPA5 (heat shock protein family A (Hsp70) member 5)
- NDRG1 (N-myc downstream regulated 1)
- HSP90AB1 (heat shock protein 90 alpha family class B member 1)
- STC1 (stanniocalcin 1)
- KCNMA1 (potassium calcium-activated channel subfamily M alpha 1)
- EGFR (epidermal growth factor receptor)
- FNDC3B (fibronectin type III domain containing 3B)
- GBE1 (1,4-alpha-glucan branching enzyme 1)
- FAM13A (family with sequence similarity 13 member A)
- BACE2 (beta-secretase 2)
- FNIP1 (folliculin interacting protein 1)
- HDAC9 (histone deacetylase 9)
- HELZ (helicase with zinc finger)
- GOLGB1 (golgin B1)
- EEF2 (eukaryotic translation elongation factor 2)
- SDK1 (sidekick cell adhesion molecule 1)
- ERRFI1 (ERBB receptor feedback inhibitor 1)
- MYH9 (myosin heavy chain 9)
- HOOK2 (hook microtubule tethering protein 2)
- TRA2A (transformer 2 alpha homolog)
- GFPT1 (glutamine--fructose-6-phosphate transaminase 1)
- PRELID2 (PRELI domain containing 2)
- ELL2 (elongation factor for RNA polymerase II 2)
- OGA (O-GlcNAcase)
- GNPDA1 (glucosamine-6-phosphate deaminase 1)
- LRRC49 (leucine rich repeat containing 49)
- SLC2A1 (solute carrier family 2 member 1)
- FTH1 (ferritin heavy chain 1)
- CANX (calnexin)
- ANK2 (ankyrin 2)
- BNIP3L (BCL2 interacting protein 3 like)
- AKAP12 (A-kinase anchoring protein 12)
- PHF3 (PHD finger protein 3)
- FLNA (filamin A)
- ZNF395 (zinc finger protein 395)
- CEMIP (cell migration inducing hyaluronidase 1)
- CADM1 (cell adhesion molecule 1)
- INTS6 (integrator complex subunit 6)
- PPP1R15A (protein phosphatase 1 regulatory subunit 15A)
- AHNAK (AHNAK nucleoprotein)
- TTC3 (tetratricopeptide repeat domain 3)
- COPB1 (coat protein complex I subunit beta 1)
- HYCC1 (hyccin PI4KA lipid kinase complex subunit 1)
- MACF1 (microtubule actin crosslinking factor 1)
- RAB1A (RAB1A, member RAS oncogene family)
- NPM1 (nucleophosmin 1)
- SEC24D (SEC24 homolog D, COPII component)
- PIK3C2A (phosphatidylinositol-4-phosphate 3-kinase catalytic subunit type 2 alpha)
- MXI1 (MAX interactor 1, dimerization protein)
- NEDD4L (NEDD4 like E3 ubiquitin protein ligase)
- SLC2A3 (solute carrier family 2 member 3)
- COG5 (component of oligomeric golgi complex 5)
- MAD1L1 (mitotic arrest deficient 1 like 1)
- ATP13A3 (ATPase 13A3)
- CLTC (clathrin heavy chain)
- ASPH (aspartate beta-hydroxylase)
- SUCO (SUN domain containing ossification factor)
- COPA (coat protein complex I subunit alpha)
- LOC112694756 (uncharaterized LOC112694756)
- SEC31A (SEC31 homolog A, COPII component)
- SRP54 (signal recognition particle 54)
- HILPDA (hypoxia inducible lipid droplet associated)
- PDLIM5 (PDZ and LIM domain 5)
- ZNF292 (zinc finger protein 292)
- HERPUD1 (homocysteine inducible ER protein with ubiquitin like domain 1)
- MYSM1 (Myb like, SWIRM and MPN domains 1)
- ETS1 (ETS proto-oncogene 1, transcription factor)
- GOLGA4 (golgin A4)
- ZSWIM6 (zinc finger SWIM-type containing 6)
- FHIP1A (FHF complex subunit HOOK interacting protein 1A)
- ZCCHC7 (zinc finger CCHC-type containing 7)
- TFG (trafficking from ER to golgi regulator)
- INSIG2 (insulin induced gene 2)
- ERO1A (endoplasmic reticulum oxidoreductase 1 alpha)
- VCL (vinculin)
- RNMT (RNA guanine-7 methyltransferase)
- GLS2 (glutaminase 2)
- GARS1 (glycyl-tRNA synthetase 1)
- HDLBP (high density lipoprotein binding protein)
- ZNF841 (zinc finger protein 841)
- CDK13 (cyclin dependent kinase 13)
- CALR (calreticulin)
- MDM2 (MDM2 proto-oncogene)
- CD109 (CD109 molecule)
- TNNC1 (troponin C1, slow skeletal and cardiac type)
- SQSTM1 (sequestosome 1)
- DSCAM (DS cell adhesion molecule)
- PDIA4 (protein disulfide isomerase family A member 4)
- HIVEP2 (HIVEP zinc finger 2)
- AP3B1 (adaptor related protein complex 3 subunit beta 1)
- UBA6 (ubiquitin like modifier activating enzyme 6)
- RARS1 (arginyl-tRNA synthetase 1)
- DYNC1H1 (dynein cytoplasmic 1 heavy chain 1)
- CALD1 (caldesmon 1)
- EIF2AK3 (eukaryotic translation initiation factor 2 alpha kinase 3)
- TMEM39A (transmembrane protein 39A)
- ARHGEF2 (Rho/Rac guanine nucleotide exchange factor 2)
- ADM (adrenomedullin)
- TMF1 (TATA element modulatory factor 1)
- PJA2 (praja ring finger ubiquitin ligase 2)

Decreased expression (100):
- FN1 (fibronectin 1)
- IGFBP3 (insulin like growth factor binding protein 3)
- TMSB10 (thymosin beta 10)
- ZC3HAV1 (zinc finger CCCH-type containing, antiviral 1)
- B2M (beta-2-microglobulin)
- HLA-B (major histocompatibility complex, class I, B)
- VIM (vimentin)
- NALF1 (NALCN channel auxiliary factor 1)
- TGFBI (transforming growth factor beta induced)
- NLGN1 (neuroligin 1)
- MT2A (metallothionein 2A)
- SLC7A11 (solute carrier family 7 member 11)
- SEMA3A (semaphorin 3A)
- TPM4 (tropomyosin 4)
- MKI67 (marker of proliferation Ki-67)
- TOP2A (DNA topoisomerase II alpha)
- TXNRD1 (thioredoxin reductase 1)
- PRSS23 (serine protease 23)
- PTK2 (protein tyrosine kinase 2)
- HSP90B1 (heat shock protein 90 beta family member 1)
- IGFBP5 (insulin like growth factor binding protein 5)
- COL6A3 (collagen type VI alpha 3 chain)
- CENPF (centromere protein F)
- CD44 (CD44 molecule (IN blood group))
- IGF2 (insulin like growth factor 2)
- CLMP (CXADR like cell adhesion molecule)
- ASPM (assembly factor for spindle microtubules)
- SMC4 (structural maintenance of chromosomes 4)
- TIMP1 (TIMP metallopeptidase inhibitor 1)
- POTEF (POTE ankyrin domain family member F)
- NAV1 (neuron navigator 1)
- PDE4D (phosphodiesterase 4D)
- IFIT3 (interferon induced protein with tetratricopeptide repeats 3)
- CYP1B1 (cytochrome P450 family 1 subfamily B member 1)
- PTPRG (protein tyrosine phosphatase receptor type G)
- ENO1 (enolase 1)
- CBX3 (chromobox 3)
- GRB10 (growth factor receptor bound protein 10)
- HIPK2 (homeodomain interacting protein kinase 2)
- NUCKS1 (nuclear casein kinase and cyclin dependent kinase substrate 1)
- PTPRK (protein tyrosine phosphatase receptor type K)
- CKAP4 (cytoskeleton associated protein 4)
- HLA-A (major histocompatibility complex, class I, A)
- PDIA3 (protein disulfide isomerase family A member 3)
- MAP1B (microtubule associated protein 1B)
- TENM3 (teneurin transmembrane protein 3)
- PMAIP1 (phorbol-12-myristate-13-acetate-induced protein 1)
- UBE2K (ubiquitin conjugating enzyme E2 K)
- KYNU (kynureninase)
- SPARC (secreted protein acidic and cysteine rich)
- LAMB1 (laminin subunit beta 1)
- COL5A2 (collagen type V alpha 2 chain)
- EXT1 (exostosin glycosyltransferase 1)
- PKM (pyruvate kinase M1/2)
- DDX60 (DExD/H-box helicase 60)
- PXDN (peroxidasin)
- BMPR2 (bone morphogenetic protein receptor type 2)
- RPS6 (ribosomal protein S6)
- TPI1 (triosephosphate isomerase 1)
- PTMA (prothymosin alpha)
- NAV3 (neuron navigator 3)
- AOPEP (aminopeptidase O (putative))
- SH3KBP1 (SH3 domain containing kinase binding protein 1)
- SEPTIN7 (septin 7)
- HS6ST3 (heparan sulfate 6-O-sulfotransferase 3)
- EYA4 (EYA transcriptional coactivator and phosphatase 4)
- MYO10 (myosin X)
- CA9 (carbonic anhydrase 9)
- ACTN4 (actinin alpha 4)
- FAF1 (Fas associated factor 1)
- PARP14 (poly(ADP-ribose) polymerase family member 14)
- AHR (aryl hydrocarbon receptor)
- ACTG1 (actin gamma 1)
- KPNB1 (karyopherin subunit beta 1)
- CD99 (CD99 molecule (Xg blood group))
- KCNQ5 (potassium voltage-gated channel subfamily Q member 5)
- SNED1 (sushi, nidogen and EGF like domains 1)
- CD55 (CD55 molecule (Cromer blood group))
- ZFAND3 (zinc finger AN1-type containing 3)
- PGK1 (phosphoglycerate kinase 1)
- SCMH1 (Scm polycomb group protein homolog 1)
- CALM2 (calmodulin 2)
- UBE2R2 (ubiquitin conjugating enzyme E2 R2)
- TPT1 (tumor protein, translationally-controlled 1)
- BAZ1B (bromodomain adjacent to zinc finger domain 1B)
- MPRIP (myosin phosphatase Rho interacting protein)
- ZBTB20 (zinc finger and BTB domain containing 20)
- ROBO2 (roundabout guidance receptor 2)
- CENPE (centromere protein E)
- KIF4A (kinesin family member 4A)
- RPL35A (ribosomal protein L35a)
- H3-3B (H3.3 histone B)
- TUBA1B (tubulin alpha 1b)
- SERPINE2 (serpin family E member 2)
- SCLT1 (sodium channel and clathrin linker 1)
- SMIM44 (small integral membrane protein 44)
- RNF216 (ring finger protein 216)
- PCDH7 (protocadherin 7)
- VEGFC (vascular endothelial growth factor C)
- BICD1 (BICD cargo adaptor 1)

Gene set: Niclosamide (olamine)_H4
Niclosamide (olamine) perturbation in H4 cell line (Tahoe Therapeutics)
